# DROSHA KD human GSE6767 sample 805

Organism: Homo sapiens
Source: Enrichr library Gene Perturbations from GEO
Set type: genes differentially expressed after knockdown, knockout, mutation or overexpression of the named gene
Resource: http://www.ncbi.nlm.nih.gov/geo/

Up-regulated or higher (164):
TFRC NPM1 TUBB YBX1 PPIA HSP90AA1 PHB2 ATP5IF1 RPS27 BZW1 NDUFB9 RPS3 MRPL3 RRS1 RPS17 OAZ1 APEX1 RAB13 RPL36A EIF4H EIF3M PGAM1 POMP NUCLEOLIN CDV3
LOC728825 NCOA7 RPS11 PARK7 EEF1B2 SETP4 KRT10 RPS3A OLA1 PDCD10 GAR1 MT-ND3 GNG11 RPS5 PSMA6 RPL10A LOC100505937 RPS4X RACK1 CKS2 XPOT MT-CO1 RPS14P3 LYPLA1 RPS20
HNRNPA1P10 DDX1 MIF MT-ND4 MT-ATP6 RUVBL1 ATP5PF MRPL18 RPL5 RPL30 SMN2 ACTB CAPNS1 LUZP6 TPT1 MT-CO2 RPL24 COA6 PSMG1 ATP1B3 RPL4 MT-CO3 RPL31 DPM1 TUBA1C
TARS1 GAPDH RPL39 ATP5PD RPL27A ATP5F1E RPL23A RPL11 HSPA8 RPL6 BASP1 RPL17 ILF2 HSP90AB1 RPS29 EEF1A1 ENO1 UBA2 RNASEK RPL37 HSPD1 RPS25 ANXA6 PPP1CB RPL41
CD55 GTF2IP1 RPS18 SHCBP1 SRP9 DEK PABPC3 ID1 DDX5 PTGES3 NDUFS5 RPLP0P6 RPL9 IER3 TRMT5 ALYREF LDHB EEF2 HDGF SF3B4 RPSA RPL7A B2M KIF5B ACTL6A
FTL DCAF6 CNBP FTH1 RPL35 TXNDC5 RPS6 RPL19 MORF4 RPL13A EIF3E RPS7 RPL13AP6 RPL21 SUMO4 RPL29 EIF4A1 CHCHD3 AP2M1 HSPA9 RPS23 RPL8 ABHD3 NONO RPS8
RPS27A RPL27 NACA RPLP0 PRDX1 RRM2 RPS13 CALM2 UBB RPL32 PSAT1 RPS15 ZFP91 SGK1

Down-regulated or lower (436):
KRT18, SDHB, ARL6IP1, EIF3I, VWA5A, NSA2, NCOA4, INSIG1, ADSL, TOMM7, GGCT, TMEM14B, ZCCHC8, SLC25A1, STAU1, HMGB2, DNMT1, SERF2, TUBB3, PFDN2, UBAC1, ATP5PO, PTRHD1, UBE2S, RPS27L,
PSMD1, GSTP1, TIMM10, GAGE8, HEXB, SNHG6, TIMM21, MRPS7, COX14, MYL12B, ATP6V1E1, GNPDA1, HMGN2, SDHA, CAV1, DLD, MMADHC, POLR2H, MYBL2, MZT2A, ZNG1A, SUCLG1, LYSMD2, LTA4H, NDUFS6,
QARS, ATP9A, RPS2, SUB1, LGALS1, GTF2E1, GNL3, DDIT4, TMEM123, TMEM106C, FAM162A, PSMB1, NHP2, STRA13, NDUFAB1, GPN3, ADM, COPS6, SEC61G, ATP5MJ, LINC00294, CFAP20, SACM1L, STIP1, MAPK6,
PTTG1IP, GPX1, COTL1, HARS2, PCNA, ACOT13, IMPDH2, RTL6, GCSHP5, PSMB10, ATP5MC3, KRT8, DDX39A, ANXA2, MT2A, TRIP13, EMG1, CPS1, NBPF15, COX6C, NOSIP, PDIA6, PIH1D1, MPC2, HDHD5,
CYC1, JTB, KIFBP, LGALS3BP, MRPS6, SRSF6, B4GALT5, ETFA, RBBP7, DCTN6, BLCAP, ACTL8, LAPTM4A, GSTO1, HIF1A, COX6B1, PRMT1, ADNP, AK3, CCN5, RCC2, PPP1CA, HMGB3, CTNNAL1, LOC100505584,
SPCS1, CHCHD2, PTTG1, GABARAP, TOMM20, BOLA3, GAGE3, MSMO1, PSMG2, NUDC, HERPUD1, PSMB5, NDUFA3, COXFA4, FLNA, RPL23, CIAO2A, CCN1, UBL5, MRPL16, TMEM258, NPTN, UBE2C, SHMT2, SEH1L,
COX17, COX7A2L, SLC25A3, STARD4, OLR1, DAG1, CPNE1, EEF1D, TMEM50A, CDKN3, NDUFA8, GAS5, NDUFA13, SUMO3, NDUFA12, METTL17, RPL22L1, POP5, NBPF11, AKIP1, VBP1, GNG10, COX7C, NUP85, LPCAT1,
CCNG1, ZFAS1, MOSPD1, MRPL13, AKR1B1, UQCRFS1, LANCL1, SNUPN, DERA, HINT1, UQCRH, HMGN3, TYMS, PRDX5, P4HB, ECI1, NOL8, MSH2, ITGAE, RBX1, PCID2, TDP2, CCT6A, CUTA, FAM8A1,
FDPS, NDUFB1, CD59, CDCA7L, PSMC6, POLR2E, C1QBP, POLR2J, HLA-A, ATIC, PPP1CC, SNRPG, NPC2, RAP1B, PIGY, RPLP2, YTHDF1, S100A4, CCT7, DAP3, ANXA2P2, DYNLRB1, ARPC1B, MICU2, VPS29,
DYNLT3, SLC25A6, CIAO2B, BCAS2, CMSS1, MCM7, TUBA4A, ATP5MC2, RPS26, MYL6, KPNA2, MRPL34, TMEM14A, ALPI, ECHS1, NDUFA6, TRAPPC1, NDUFB3, DYNLT1, MT-ND6, IFITM3, NDUFB2, SMNDC1, RPL36, SFN,
GAGE5, DDB1, SEM1, HIGD1A, EIF4A2, HNRNPA0, ACP1, ATP5MG, COX7A2, CKS1B, MRPS21, MRPS35, PRR13, THOC3, EEF1A1P9, EIF3CL, TIMP1, PDLIM1, ANP32B, ZCRB1, PSMD14, HLTF, COPG1, CCT8, UBE2T,
SELENOK, PAPSS1, ACAT2, ARPC1A, FIS1, PSME1, TRMT112, ELOB, LAMTOR1, TUBB6, CDKN1B, TBCA, C17orf58, H19, VDAC2, PDHB, USP1, NDUFS2, ALDH18A1, DROSHA, ETFB, RNPS1, NOP56, PET100, NXN,
NIT2, MRPS27, HADHA, ALDH7A1, TUBA1A, CCNH, BTBD1, DHCR24, NME1, GOT2, CRYZ, PLP2, IER2, MTCH2, FOS, EGR1, CORO1C, CAP1, ACADVL, NEDD8, MTARC1, LSM3, TRAM1, ISCU, RAD23B,
PRDX6, AHSA1, MRPL47, SCD, TIMM23, HPRT1, MAT2A, TAGLN2, PTMAP5, BZW2, HADHB, HLA-B, C2orf69, HSP90B1, DDX46, SDHAP1, DCK, ARL6IP5, UBE2E3, ASS1, SRP14, MRPL32, MRPS34, ATP5ME, PSMC2,
DEPDC7, SLIRP, NOLC1, TMSB4X, TMA7, EMP3, ROMO1, SRSF2, SMIM15, SEC11A, EXOSC7, PFAS, SEC31B, MT1HL1, PSMD10, PBK, C1orf198, PEBP1, CBX1, WDR54, GOLPH3, PHGDH, TCERG1, FDFT1, SLC7A5,
MRFAP1, SNRPA, NME1-NME2, PCBP1, RASA1, GRHPR, ENOSF1, LAMTOR5, ITM2B, ARL8B, ATP6V0B, SRSF9, PSMA7, NOP10, IDI1, COX4I1, SIK1, HMGCR, PRKDC, ARPC2, TALDO1, CETN3, LBR, BUB1B, MPLKIP,
COX8A, GPX4, NAA38, UQCRC2, ASF1B, COASY, RAB9A, SGMS1, SBDS, BST2, NAE1, SNRNP25, PABPC4, FAU, GARS1, EIF3D, JUND, PTBP1, DUT, PRC1, AURKA, CHCHD1, IFITM2, CENPW, SMIM26,
MRPS24, SOD1, LAMA5, TSPO, DBI, AMZ2, DLGAP5, DDX47, CHCHD10, MTCH1, SOAT1

Study: GSE6767
